Organism: Homo sapiens
Source: Harmonizome dataset LINCS L1000 CMAP Signatures of Differentially Expressed Genes for Small Molecules
Set type: small molecule perturbation
Association: gene-small molecule associations by differential expression of gene following small molecule perturbation
Measurement: gene expression by L1000 assay

Increased expression (94):
- IER3 (immediate early response 3)
- CAP2 (cyclase associated actin cytoskeleton regulatory protein 2)
- DUSP1 (dual specificity phosphatase 1)
- FADS1 (fatty acid desaturase 1)
- HMGCS1 (3-hydroxy-3-methylglutaryl-CoA synthase 1)
- GALNT6 (polypeptide N-acetylgalactosaminyltransferase 6)
- ABHD4 (abhydrolase domain containing 4, N-acyl phospholipase B)
- MYC (MYC proto-oncogene, bHLH transcription factor)
- CPE (carboxypeptidase E)
- CLDN3 (claudin 3)
- H2BC5 (H2B clustered histone 5)
- TFAP2A (transcription factor AP-2 alpha)
- H2BC12L (H2B clustered histone 12 like)
- PTP4A1 (protein tyrosine phosphatase 4A1)
- IFRD1 (interferon related developmental regulator 1)
- BHLHE40 (basic helix-loop-helix family member e40)
- VAT1 (vesicle amine transport 1)
- KDM3A (lysine demethylase 3A)
- ASS1 (argininosuccinate synthase 1)
- S100A14 (S100 calcium binding protein A14)
- SST (somatostatin)
- PSMF1 (proteasome inhibitor subunit 1)
- RGS1 (regulator of G protein signaling 1)
- TSC22D3 (TSC22 domain family member 3)
- SLC12A2 (solute carrier family 12 member 2)
- POSTN (periostin)
- SERPINE2 (serpin family E member 2)
- CD24 (CD24 molecule)
- TIMP1 (TIMP metallopeptidase inhibitor 1)
- COL1A1 (collagen type I alpha 1 chain)
- SCD (stearoyl-CoA desaturase)
- WARS1 (tryptophanyl-tRNA synthetase 1)
- TPSAB1 (tryptase alpha/beta 1)
- NEAT1 (nuclear paraspeckle assembly transcript 1)
- COL1A2 (collagen type I alpha 2 chain)
- THBS1 (thrombospondin 1)
- TRIM2 (tripartite motif containing 2)
- AARS1 (alanyl-tRNA synthetase 1)
- INSIG1 (insulin induced gene 1)
- CITED2 (Cbp/p300 interacting transactivator with ED-rich tail 2)
- THBS2 (thrombospondin 2)
- 1060P11.3
- AREG (amphiregulin)
- FCGBP (Fc gamma binding protein)
- FASN (fatty acid synthase)
- DUSP4 (dual specificity phosphatase 4)
- ASNS (asparagine synthetase (glutamine-hydrolyzing))
- H2AC6 (H2A clustered histone 6)
- CFB (complement factor B)
- TNFAIP6 (TNF alpha induced protein 6)
- HES1 (hes family bHLH transcription factor 1)
- PDIA3 (protein disulfide isomerase family A member 3)
- AKR1B10 (aldo-keto reductase family 1 member B10)
- SLC7A5 (solute carrier family 7 member 5)
- PCK2 (phosphoenolpyruvate carboxykinase 2, mitochondrial)
- DDIT4 (DNA damage inducible transcript 4)
- FAM117A (family with sequence similarity 117 member A)
- NHERF1 (NHERF family PDZ scaffold protein 1)
- IFITM3 (interferon induced transmembrane protein 3)
- FCMR (Fc mu receptor)
- RAP1GAP (RAP1 GTPase activating protein)
- H1-2 (H1.2 linker histone, cluster member)
- VEGFA (vascular endothelial growth factor A)
- HOOK2 (hook microtubule tethering protein 2)
- TPSB2 (tryptase beta 2)
- S100P (S100 calcium binding protein P)
- PLVAP (plasmalemma vesicle associated protein)
- GREM1 (gremlin 1, DAN family BMP antagonist)
- MSMO1 (methylsterol monooxygenase 1)
- CYP51A1 (cytochrome P450 family 51 subfamily A member 1)
- CRABP2 (cellular retinoic acid binding protein 2)
- ATP1B1 (ATPase Na+/K+ transporting subunit beta 1)
- ACSL3 (acyl-CoA synthetase long chain family member 3)
- LDLR (low density lipoprotein receptor)
- H2BC8 (H2B clustered histone 8)
- GPX3 (glutathione peroxidase 3)
- H2BC4 (H2B clustered histone 4)
- NPTX2 (neuronal pentraxin 2)
- DHCR7 (7-dehydrocholesterol reductase)
- SYT1 (synaptotagmin 1)
- TXNIP (thioredoxin interacting protein)
- HMGCR (3-hydroxy-3-methylglutaryl-CoA reductase)
- ADA2 (adenosine deaminase 2)
- TRIB3 (tribbles pseudokinase 3)
- KCNE4 (potassium voltage-gated channel subfamily E regulatory subunit 4)
- PHGDH (phosphoglycerate dehydrogenase)
- SLC3A2 (solute carrier family 3 member 2)
- SQLE (squalene epoxidase)
- VCAN (versican)
- MFAP5 (microfibril associated protein 5)
- CPA3 (carboxypeptidase A3)
- DDR1 (discoidin domain receptor tyrosine kinase 1)
- MYO1D (myosin ID)
- FDFT1 (farnesyl-diphosphate farnesyltransferase 1)

Decreased expression (37):
RRM2 FOSL1 TBX2 TMPRSS2 DUSP10 LRRN3 KRT7 CHPT1 PPIF BCHE TRIAP1 PRRX1 MID1 CCDC86 ARMCX6 ADD3 DKC1 CCT2 MRPS2 SFPQ HPGD NOTCH2 TIMM13 ATF5 CEBPA
MED21 SRGN PWP1 MAT2A UBE2N ID3 DNAJB1 DNAJA1 NOP16 BLCAP CCNE2 HLA-DQB1

Set: BRD-U37049823_-666_MCF7_6.0_h_10.0_um
